Organism: Homo sapiens
Source: Enrichr library L1000 Kinase and GPCR Perturbations
Set type: genes differentially expressed after knockdown, knockout, mutation or overexpression of the named gene
Resource: https://clue.io/

Up-regulated or higher (300):
ADM2, MTNR1B, NACA, NR2C1, LRRTM4, AGBL3, SLC6A7, HSD17B6, SRSF8, EFNA5, NR1H4, TAS2R14, SCARB1, SCN2A, CROCC, LILRB4, GOLGA6A, WDCP, SEPTIN7, ADAM5, GPX5, TRIM5, MSMB, HNRNPA3P1, GRM5,
MTSS1, PDPR, TEX14, NAA40, AHDC1, LRRC37A4P, PCDHGA3, NINJ1, EPB41L4A, HUWE1, DPY19L1P1, DRICH1, PTPRJ, NECTIN2, VHL, XAB2, FOXI1, GGCX, ROS1, GRIN2A, FHL5, PKD1L1-AS1, PIN4, DLGAP2, PRKAG1,
RPH3A, TNFRSF9, GRM6, EPM2A, NPY6RP, TRPC5, HPS6, PACS1, LOC100288594, C9ORF38, SOS2, PAH, FLJ20712, IKZF1, ADNP2, KIAA0319, ZNF770, CDY1, CAMKK2, GPR85, HR44, TMEM53, SLC30A3, PPP5C, HECW1,
RFPL1, PHC3, DBH, MS4A2, ELOVL5, MCF2L2, ABCA2, SLC1A3, SSX7, PMS2P4, POLR1E, SRGAP3, PPP4R4, TESPA1, RPL17, NAP1L1, PRMT8, TP63, FAM204A, OR7C2, TBXA2R, EXOG, DKFZP434C153, PIK3R2, OR52A1,
ONECUT1, PRB4, CNOT4, LMAN1L, YTHDC1, RASGRF1, ADGRV1, SH2D3C, TMEM259, PI4K2A, GPR173, PPBPP2, PRKAG2, DIAPH2-AS1, MAGEB3, BFAR, LCN1, APOC2, CEP152, UNC5C, KIZ, MAPKAPK5-AS1, ADRA1A, SOX21, METTL8,
AANAT, CDADC1, TAF6, TBL1Y, CYP2U1, HRK, BCL7A, PCDHGA1, RBFOX1, ARL15, IL5RA, MYOD1, GALR2, PRO2964, SULT1E1, LOC100093698, ADTRP, TREX2, AURKC, RSPH6A, TCF12, PKD2L2, GALR1, TMEM184C, NLGN4X,
ZNF695, RBMY2FP, NPM1, LPAR4, CDH20, TTPA, TXLNG, SLCO2B1, CNR2, DCAF15, ZMAT4, THRA, ZNF208, HNRNPC, TADA3, PSMD5, PYHIN1, BCL2, E2F1, AFDN, ABCC8, WNT8B, TUBA1C, CLEC4M, FKBP8,
DNAJA4, CRYAA, HTR1B, ALOX15B, TGFBRAP1, MED31, NR1I3, DIAPH3, TPGS2, FTL, TNFSF18, PLCL2, POLE2, DAG1, WDR41, OR2F2, BAG3, LYN, XYLB, AFF3, UBA1, ASMTL-AS1, RAB28, WDR62, PRICKLE3,
PCIF1, ESS2, POLD2, BRINP1, GFRA2, ADAMTS20, IFNA8, FABP7, ZNF839, GLRA3, ASTN2, FUT8, ADGB, SLC28A2, CYP2D6, FCF1, HSD3B2, IL7, CLCA3P, APBA3, GATA3, ZNF287, DGCR2, LILRB5, MED14,
C4BPB, SASH3, BBS9, RPS12, CCDC177, NCSTN, SYCP1, GAB1, TTC4, BRME1, OR3A3, FASN, GIT2, BACE2, LGALS13, CD209, RPUSD2, FGF6, MED25, TBC1D2B, ZSWIM1, KRAS, MIR9-1HG, IFT54, ACSBG1,
GRM3, BET1, EFCAB11, ZNF355P, PPP2R5D, NOS1, FAM135A, CNNM2, MAGEB4, MC2R, TH, ORAI2, PRKAA1, FARP2, NCAM2, TRAF3IP2, DMC1, MN1, CBL, FRMPD4, RAD52, DESI1, SAA3P, MASP2, ERCC4,
C8A, MYL4, OR1A2, SLC6A11, PHAF1, RASGRP2, LOC100507164, PLCH1, LANCL1, RBBP9, PCDHGB5, SULT2A1, NKX3-1, EBLN2, PLA2G2A, CMKLR1, MYO5A, SERPIND1, ATF7IP, SP1, GFRA3, TIAM2, FCAR, KLHDC2, USP29

Down-regulated or lower (300):
NDUFA2, NSFL1C, MDFI, PSD, CYP2F1, SUPT16H, GHR, OSBPL10, NFE2L2, CAPN7, GAPDH, ATMIN, LRRC75B, FOXE3, MRM1, TSFM, HIF1A, RPP38, CRYBA2, TRIM3, CCR2, C6orf47, MNAT1, CEP112, EIF3J,
MYNN, RPS15, SLC38A12, PSMC4, NRG2, FAM89B, LOC400084, CLCN2, P3H1, KLF1, IL4, TRIP4, FAM66D, OR1A1, ZNF276, SLC22A8, APEX2, CHMP4A, SPDL1, ITSN2, EXOC7, DDX56, BMI1, CDK4, NCAPG2,
NOP2, MYB, ZNF358, APEH, LDB1, SNAPC5, ENTR1, ERCC3, SEMA3B, CNGB3, MRM2, CCDC93, DNTTIP2, CRBN, RPS10, RHO, TUSC2, ABCD2, FKBPL, TRIB1, LYSET, HTR6, AK1, LRP8, VDR,
PMCHL1, EIF4EBP2, SRP54, KIF5C, ZWILCH, PPME1, PDCD1LG2, ANKRD36BP2, TM7SF3, TNFRSF25, RNF8, HSPG2, ZC3H14, PSMC5, IL24, NAGLU, WSB2, DLEU1, ACTL7B, THTPA, PSMD11, CTTN, DNASE1L1, ITGB5, PA2G4,
C2CD5, PRKN, ATXN1, RIN3, ERVMER34-1, RGR, EN2, CLIC5, TJP2, KCNG1, RCE1, YEATS2, RNF170, FAM106A, MMP11, EPHB2, FGF16, NOX3, ZSWIM8, PHF2, SNAPC4, C1orf216, PDE1A, APBB1, TVP23B,
USP6NL, HOXA3, ZNF443, COQ2, SLC5A2, PIK3R4, MINDY2, IFIH1, PSMA7, SUCO, SLC33A1, FSHR, INPP5J, SHH, IST1, GPD2, INPP5K, FCMR, TPO, ZBTB6, ATP1A3, TIAL1, SDHB, RTEL1, RERE,
STX6, TLE5, PRDM8, NOX4, PSPN, ARHGEF15, RECQL5, SPTB, CDK3, MAX, EDC3, WDR26, PBRM1, ABCA5, TRIM37, SECISBP2, ZDHHC8BP, NALF2, PIERCE1, S100A13, UBA7, GOSR1, DLX6, AFAP1, GNAT3,
ALLC, RBMS2, PLP2, CYTH3, FOXC2, EIF4E2, TTLL3, CDK5RAP1, BCL2L2, PTPN12, FOXL1, SLC34A1, CLTB, DHX38, CPEB3, NBR1, SPHK2, SLC25A12, PEX16, THRAP3, ADRA1B, CRELD1, COG4, SEPTIN4, PACS2,
ESPN, RGL2, OXA1L, COX7A1, COX11, RPL41, ZNF142, INSL6, ENTPD2, ZBTB5, RABIF, IQSEC2, CLEC4A, DSP, EPCAM, RPS24, GFPT1, LINC00312, PLD2, FAM171A1, ELOC, HCN2, TNNI3K, DPM2, RERGL,
CCND3, MSH6, AAMP, RRBP1, ZFTA, ATP13A2, ZMPSTE24, ZSCAN12, UPK1B, SCNN1D, COL4A4, MAN1A2, SLC7A6, ERCC5, SULF1, MAPKAPK5, HSD17B4, ATP2B3, CARD10, CLN3, HOXB8, CCNL1, USP53, CLTC, RPS18,
TBX5, PLXNA2, E2F8, LOC100129648, FAF2, RPLP0, SS18L1, PUF60, DGKZ, NUMB, PAX8, RNF111, SARAF, PPARG, PSEN2, DDX27, HMGA1, KALRN, UBA3, KANK1, AGO1, SIRT4, NF2, PTTG2, ATP6V0B,
PPT2, RNFT1, MVP, VPS13B, ACD, FAM110D, ZNF222, ACOX1, L2HGDH, WEE1, PTCH2, NUP85, TNFRSF17, RABGGTA, AAGAB, SLC37A4, UTP18, RPL7A, S100A3, PPP3CB, INSIG2, RETREG3, HROB, ZNF343, RANBP10

Gene list: NEK9 knockdown 96h HEPG2
